BRD-K19220233_JNK-9L_HS578T_24_h_3.33_um
Homo sapiens, Harmonizome dataset LINCS L1000 CMAP Signatures of Differentially Expressed Genes for Small Molecules

Set type: small molecule perturbation
Association: gene-small molecule associations by differential expression of gene following small molecule perturbation
Measurement: gene expression by L1000 assay

Increased expression (188):
1060P11.3 ADA2 ADAMTS1 ADH1B ADI1 ADIRF AIF1 ALDH5A1 ALOX5 ANGPTL2 ANKRD10 ANO1 AQP1 ASAH1 ASPN ASS1 ATF3 BID BRD4 C5AR1 CALB1 CAMK2N1 CCL20 CCN2 CD4
CD84 CD9 CFI CHN1 CILP CLEC7A CLIC5 COL10A1 COL11A1 CPE CPVL CTSO CTSV CXCL10 CXCL8 CYBB CYP2J2 DDC DEFA4 DENND1B DIO1 DUSP4 DUSP6 DYRK3 EFHC2
EGFL6 EGR1 EGR3 EIF5A EPHX1 ERBB4 EXPH5 F11R F13A1 F2RL1 FAM171A1 FBP1 FCER1G FCGR1BP FGFR3 FGL2 FOLR1 FOSB FRY FZD5 GAGE3 GALNT6 GAS6 GEM GLIPR1
GNAI1 GPM6A GPNMB GPR37 GRB14 GUCY1A1 GUCY1B1 GUK1 H1-2 HBE1 HERC6 HGF HLA-DMA HLA-DPA1 HLA-DQA1 HLA-DQB1 HNRNPL HOXD1 HSP90B1 HSPA2 HSPA6 IDS IFI6 IFITM1 IL13RA2
IL2RG IL7R ITGA4 ITM2C KIF5C KLK10 KNG1 KRAS KRT19 KRT8 LAMP3 MDFIC ME1 MFAP3L MFAP5 MUC16 NCF2 NID1 NMNAT2 NMU NOS3 NOX4 NR4A2 NXF3 PBLD
PCK1 PCLO PDZD2 PERP PLA2G2A PLBD1 PLLP PRKAR2B PRKCB PRKCI PRKCQ PTGDS RAB25 RABGAP1L RAPGEF5 RARRES2 RBP1 RBP4 RGCC RNASET2 RPL31 SCGB1D2 SCGB2A1 SCNN1A SELENOP
SERPINF1 SFRP4 SH3YL1 SHANK2 SLC39A4 SLC6A8 SOD2 SORL1 SOX17 SPON1 STAP2 STEAP1 STXBP2 SYNGR2 TCTN1 TF TFPI2 TGFB1 THY1 TIMP3 TPD52 TPP1 TPSAB1 TPSB2 TSPAN7
TTC3 TUSC3 TWIST1 TYROBP UGT8 VAV3 VNN1 VSIG4 VTCN1 WT1 XIST ZFPM2 ZNF331

Decreased expression (78):
- ABL1 (ABL proto-oncogene 1, non-receptor tyrosine kinase)
- ADGRG2 (adhesion G protein-coupled receptor G2)
- ALDH1A1 (aldehyde dehydrogenase 1 family member A1)
- ATG3 (autophagy related 3)
- BASP1 (brain abundant membrane attached signal protein 1)
- BLMH (bleomycin hydrolase)
- BLVRA (biliverdin reductase A)
- BMERB1 (bMERB domain containing 1)
- BTG1 (BTG anti-proliferation factor 1)
- CALML3 (calmodulin like 3)
- CALML5 (calmodulin like 5)
- CCNB2 (cyclin B2)
- CD24 (CD24 molecule)
- CSE1L (chromosome segregation 1 like)
- CTBP2 (C-terminal binding protein 2)
- DDIT4 (DNA damage inducible transcript 4)
- DDX3Y (DEAD-box helicase 3 Y-linked)
- DNAJA1 (DnaJ heat shock protein family (Hsp40) member A1)
- EIF1AY (eukaryotic translation initiation factor 1A Y-linked)
- FBL (fibrillarin rRNA 2'-O-methyltransferase)
- FYN (FYN proto-oncogene, Src family tyrosine kinase)
- FZD7 (frizzled class receptor 7)
- G3BP1 (G3BP stress granule assembly factor 1)
- GLOD4 (glyoxalase domain containing 4)
- GRB10 (growth factor receptor bound protein 10)
- GSTA4 (glutathione S-transferase alpha 4)
- HMGCS1 (3-hydroxy-3-methylglutaryl-CoA synthase 1)
- HNRNPAB (heterogeneous nuclear ribonucleoprotein A/B)
- HNRNPM (heterogeneous nuclear ribonucleoprotein M)
- HOXC6 (homeobox C6)
- HSPA8 (heat shock protein family A (Hsp70) member 8)
- ID2 (inhibitor of DNA binding 2)
- IGKC (immunoglobulin kappa constant)
- IGKV1-5 (immunoglobulin kappa variable 1-5)
- IGL (immunoglobulin lambda locus)
- IGLJ3 (immunoglobulin lambda joining 3)
- JCHAIN (joining chain of multimeric IgA and IgM)
- JUN (Jun proto-oncogene, AP-1 transcription factor subunit)
- KDM5D (lysine demethylase 5D)
- KRT15 (keratin 15)
- KRT81 (keratin 81)
- LASP1 (LIM and SH3 protein 1)
- LRP4 (LDL receptor related protein 4)
- MARCKS (myristoylated alanine rich protein kinase C substrate)
- MARCKSL1 (MARCKS like 1)
- MET (MET proto-oncogene, receptor tyrosine kinase)
- MYBPC1 (myosin binding protein C1)
- MYO10 (myosin X)
- NR2F2 (nuclear receptor subfamily 2 group F member 2)
- PACSIN2 (protein kinase C and casein kinase substrate in neurons 2)
- PCM1 (pericentriolar material 1)
- PCNA (proliferating cell nuclear antigen)
- PEX11A (peroxisomal biogenesis factor 11 alpha)
- PIK3R4 (phosphoinositide-3-kinase regulatory subunit 4)
- POU2AF1 (POU class 2 homeobox associating factor 1)
- PSMD11 (proteasome 26S subunit, non-ATPase 11)
- PSMG1 (proteasome assembly chaperone 1)
- PWP1 (PWP1 homolog, endonuclein)
- RABGAP1 (RAB GTPase activating protein 1)
- RALB (RAS like proto-oncogene B)
- RARRES1 (retinoic acid receptor responder 1)
- RASA1 (RAS p21 protein activator 1)
- RPS4Y1 (ribosomal protein S4 Y-linked 1)
- S100A7 (S100 calcium binding protein A7)
- SCAND1 (SCAN domain containing 1)
- SMC4 (structural maintenance of chromosomes 4)
- SOAT1 (sterol O-acyltransferase 1)
- SRC (SRC proto-oncogene, non-receptor tyrosine kinase)
- SRSF1 (serine and arginine rich splicing factor 1)
- SRSF3 (serine and arginine rich splicing factor 3)
- TBL1X (transducin beta like 1 X-linked)
- TCF12 (transcription factor 12)
- TCN1 (transcobalamin 1)
- TUBB (tubulin beta class I)
- WDR1 (WD repeat domain 1)
- WSB1 (WD repeat and SOCS box containing 1)
- YBX3 (Y-box binding protein 3)
- YWHAE (tyrosine 3-monooxygenase/tryptophan 5-monooxygenase activation protein epsilon)
